Nme Gata Site Dn3 GSE117483 1
Mus musculus, Enrichr library RNAseq Automatic GEO Signatures Mouse

Study: GSE117483
Set type: genes differentially expressed between conditions of a GEO RNA-seq study

Up-regulated or higher (250):
Cd226, Jdp2, Zbp1, Patz1, Gpr146, I830077J02Rik, Fbp1, Acap1, Gsn, Nagk, H2-T22, Tap2, Trim26, Trdv4, Gria2, Pcdh7, Aopep, Dtx1, Atosb, Wnk1, Ablim2, Dgka, Ikzf4, Klhl18, Tax1bp3,
Crip1, Polm, Ptpn22, Trgv7, Ephb6, Usp18, 2510009E07Rik, Gpr18, Plekhg2, Rab19, Kansl1l, Tslp, Pgam2, Gata3, A930003A15Rik, Gm8603, St8sia1, Hivep2, Cdkn2d, Gvin-ps6, Tmem151b, Phc3, Agfg1, Tox, Chsy1,
Rexo5, Slc16a5, Sh3pxd2a, Sun2, Acp5, Epb41l4b, Shisa5, Atp1b1, Tcf7l2, Trbv12-2, Trib2, Rab44, H2-T11-ps, Aldh1b1, Ostm1, Bst1, Trim5, Ppp1r12a, Pdgfrb, Fam131a, Tmem140, Sp100, Gbp11, Sypl1, Itpr2,
Trim30a, Rhobtb3, Phf1, Stk17b, Iigp1, AW011738, Gch1, Zfp949, Tm6sf1, Gm17764, Gbp7, Plcl1, Rxfp1, Gm3052, Tespa1, Slco3a1, Parp9, Frmd4b, Nabp1, Bpifc, Trav15-2-dv6-2, Ifi204, Tnk2, Pim1, Trim30c,
Muc13, Trim12a, Lmcd1, Mycn, Txk, Zfp703, Gm12185, Ctla4, Lrrn3, Tuba8, Gtpbp2, Kat2b, Ppp1r18, Herc6, Tcte2, Smpd5, Slc37a3, Camk2a, Serpinb9, Rasgrp1, Ifi209, Omp, Ston2, H2-T10, Hectd2,
Tox2, Syt14, Trbv4, Smok4a, Dynlt5, Khdc1a, Tmsb4x, Tgfbr2, Arsi, Lpp, Cd82, Colq, Tecpr1, Pld4, Adgrd1, Arhgef10l, Samd9l, Prkcq, B3galt2, Mmp17, Atp8a1, Slc9a9, Etv5, Fam20a, Trbv12-1,
Parp3, Snhg11, Gm6189, Lef1, Gm43302, Ankrd12, Gm11346, Rapgef2, Tpm4, Rasa2, Arnt2, Afdn, Gm17132, Mpzl2, Izumo1r, Scn4b, Dusp4, Gimap8, Ccdc18, Slamf6, Trim30d, Gvin2, Trdv5, Casp4, Il12rb1,
Slamf1, Bcl2, Cblb, Dennd1c, B4galnt2, Ltb, Trbv15, Cdk5rap2, Rab37, Crim1, Zbtb4, Deptor, Trgv1, Ccnd3, Zfp367, Dennd2d, Tmprss4, Il2ra, Or51a43, Clcn2, Capn5, Dst, Btnl2, Vim, Olfm5,
Mindy2, Trbv16, Agrn, Gngt2, Ifit1bl1, Bfsp2, Coro7, Msh5, Anxa2, Stat1, Batf, Map3k8, Trav17, Anxa5, Gabbr1, Akr1c12, Zcchc2, Adrb2, Ahr, Ptms, Xylt1, Rnf182, Ddah2, Socs2, Flot2,
Ctla2a, Pkp4, Cd59a, Cd5, Cd6, Cyp2j6, Sap25, Scart1, Ifi203, Inpp5b, Zbtb20, Gvin1, Card6, Hdgfl3, Scin, Mpp4, Prag1, Arid5a, Syne2, Slc45a3, Pkp3, Ttll3, Spsb1, Foxj2, Trim21

Down-regulated or lower (250):
Bcat1, C1qbp, Polr1b, Atp5mc1, Rpl38, Rpl36a, Rsl24d1, Wdr43, Noc2l, Pprc1, Pgam1, Lyar, Prdm5, Usp10, Eif4ebp1, Rps27a, Ebna1bp2, Polr3e, Hspbp1, Slc7a5, Tsr1, Mthfd1, Nhp2, Ppa1, Ankrd13b,
Dtd1, Slc35f2, Nat10, Mrps18b, Tagln2, Gm10275, Amd1, Atad3a, Sfi1, Qtrt1, Rpl22, Myo5a, Nolc1, Tkt, Ipo4, Nop2, Dctpp1, Msantd3, Tmem97, Tomm5, Gusb, Slc27a2, Eif3i, Eif5a, Nop58,
Dkc1, Asns, Lap3, Mif, Fpgs, Rcl1, Slc25a39, Galk1, Ftsj3, Ldha, Rrp15, Txnrd3, Angptl7, Tpi1, Nrtn, Chchd4, Rpp14, Rrp1b, Atic, Rack1, Eef1b2, Rpl15-ps3, Ifrd2, Pus7, Trap1,
Rcc1l, Eif1a, Slc25a4, Pkm, Cnbp, Rpl14, Pus10, Prdx6, G6pdx, Bsn, Adsl, Tamalin, Gpd1l, Nifk, Slc25a5, Fam171a1, Egfl7, Timm9, Dctd, Shmt2, Ydjc, Pitrm1, Parp1, Mapre2, Phb1,
Mfng, Gemin4, Gpatch4, Gars1, Pusl1, Shmt1, Adk, Nt5dc2, Ubash3a, Mrto4, Ctsf, Rps8, Timm8a1, Eif3l, Gsto1, Umps, Pecr, Ncs1, Pus7l, Nsun2, Timcc, Xpot, Mettl13, Set, Ccdc40,
Gfi1b, Slc16a1, Wdr18, Slc25a15, Ampd2, Nol9, Rangrf, Sh2b2, Scarb1, Pes1, Slc25a33, Jpt2, Slc5a6, Npm1, Uba52rt, Slc19a1, Nap1l1, Eif3b, Eef1g, Prmt5, Rpl3, Macrod1, Aprt, Phb2, Rps16-ps2,
Gcsh, Rpl4, Tmem238, Utp4, Mybbp1a, Wdr77, Pa2g4, Eef1a1, Ipo5, Pdia5, Prmt7, Ppat, Wdr4, Sod2, Suclg2, Nr1d1, Scara3, Fam174b, Pfkp, Nucleolin, Tcam1, Smyd2, Eif3e, Ctsl, Eno1,
Ica1, Wdr12, Prr5, Prmt3, Hk2, Ruvbl2, Apex1, Nefh, Slc3a2, Angptl4, Pfkl, Hnrnpa1, Syn2, Rps6, Gart, Tdrd5, Gga2, Endog, Aimp2, St6galnac4, Paics, Fabp5, Rrs1, Ca12, Phgdh,
Polr3h, Rsl1d1, Nme4, GM28285, Srm, H2-Ab1, Akap1, GM20390, Taf4b, Ak4, Rps25, Pcsk4, Cluh, Mrpl12, Tomm40, Gnl3, Camkv, Hspa9, Sfxn1, Rps12l1, Mcrip2, Kars1, Rpl6, Hsdl1, Fbl,
G3bp1, Abhd14a, Xrcc5, Cdk4, Thop1, Map3k20, Gm15500, Grwd1, Matn2, Cad, Tspan4, Hspd1, Fbxw8, Nme2, Fkbp11, Efr3b, Smyd5, Rplp0, Slc43a1, Eif4b, Ppan, Myc, Fam163b, Gar1, Impdh2
